# Dicer1 KD mouse GSE57511 sample 891

Organism: Mus musculus
Source: Enrichr library Gene Perturbations from GEO
Set type: genes differentially expressed after knockdown, knockout, mutation or overexpression of the named gene
Resource: http://www.ncbi.nlm.nih.gov/geo/

Up-regulated or higher (414):
1700023H06Rik, 2610002J23Rik, 2610028L16Rik, Abcb10, Ada, Adcy7, Add3, Adgrg5, Adss1, Ago2, Aip, Akna, Alox5ap, Ampd1, Antxr2, Anxa4, Apeh, Apoe, Apol7b, Arhgap1, Arid5a, Atp8b4, Atpaf1, AW112010, B2m,
B4galt1, Bach2, Baiap3, Bpnt2, Bst2, Btg2, C1qa, C1qb, C1qc, C78339, Calhm6, Capg, Card10, Card6, Carm1, Cass4, Cbr2, Cbr3, Ccdc90b, Ccl5, Ccnd2, Ccng1, Ccr7, Cd151, Cd2,
Cd274, Cd28, Cd44, Cd53, Cd5l, Cd68, Cd69, Cd74, Cd96, Cdca7l, Cdkn1a, Cdr2, Cebpb, Celsr1, Cercam, Cfp, Chd3, Chdh, Chek2, Chst14, Chst15, Clec4n, Clec7a, Cluh, Clybl,
Colgalt1, Comtd1, Crip2, Crtap, Csf1r, Ctss, Ctsw, Cul4b, D430041D05Rik, Dcxr, Ddx3y, Degs2, Dennd3, Dglucy, Dnmt3b, Dtx1, Dyrk2, Ech1, Eci1, Eef2k, Eeig1, Ehd4, Eif2s3y, Elovl5, Emc2,
Emc9, Entpd6, Epas1, Ephx1, Erlin2, Evi2b, Evpl, Fam117a, Fam234a, Fbxo21, Fcer1g, Fcgr3, Fndc3a, Fos, Foxo1, Gaa, Gadd45g, Gale, Galnt7, Gbp10, Gbp2, Gbp2b, Gbp3, Gbp7, Gfra1,
Ggta1, Gimap3, Gimap4, Gm11346, Gm2a, Gm8096, Gpd1l, Gpd2, Gpr146, Gpr18, Gpr25, Gpr83, Gramd1b, Gramd2b, Grn, Gzma, H2-Aa, H2-Eb1, H2-K1, H2-Oa, H2-Q7, H2ac18, H2bc4, H3c14, H3c7,
H60a, Hck, Hdac4, Hebp1, Helz2, Hes1, Hexb, Hey1, Hmga1b, Hpgd, Hsd11b1, Hsh2d, Hvcn1, Hycc1, Icam1, Ifi203, Ifi211, Ifi27l2a, Ifi30, Ifi35, Ifi47, Ifih1, Ifit1, Ifit1bl1, Ifitm3,
Ifngr2, Igfbp4, Ikzf2, Il10rb, Il17rb, Il18, Inafm2, Insl6, Ipo4, Iqgap2, Ireb2, Irf1, Irf7, Irf8, Irf9, Irgm1, Irgm2, Isg15, Isg20, Isyna1, Itgae, Itgb3, Itgb7, Itpka, Itpr3,
Izumo1r, Jdp2, Jpt2, Junb, Kbtbd11, Klf2, Klf6, Klhl42, Kmt2a, L2hgdh, Lap3, Lats1, Lclat1, Ldhd, Lgals3, Lgals3bp, Lgmn, Lipa, LOC100505027, Lpxn, Lrp12, Ltb, Ltk, Ly6a, Ly6c1,
Ly6d, Ly75, Ly86, Lyz1, Lyz2, Man2a1, Map3k4, Mcoln2, Mcur1, Mdfic, Mfsd6, Mlxip, Mndal, Mpeg1, Ms4a4b, Ms4a6b, Mta3, Mvp, Myo1c, Mzb1, Ncf4, Ndrg1, Ndrg2, Nek3, Nfe2l2,
Ngp, Nkg7, Nlrc5, Nod1, Notch1, Npc1, Nptn, Ear2, Nrp1, Oaf, Oas1a, Oas2, Osbpl1a, P2ry14, P4ha2, Parp12, Parp14, Parp9, Pdcd10, Pde3b, Pdgfrb, Pdlim4, Pglyrp2, Pgm2, Phgdh,
Piezo1, Pitpnm1, Pkig, Plaat3, Plac8, Plbd1, Plcl2, Plcxd2, Plekho1, Pmaip1, Ppp1r15a, Prag1, Cap1, Prxl2b, Psmb10, Psmb8, Psmb9, Psme2, RAB1, Rab11a, Rab37, Rap1gap2, Rapgef2, Rasa3, Rbm45,
Reck, Reep1, Relb, Retreg1, Rhob, Ripor2, Rnf149, Rnh1, Rps6ka1, Rras, Rrp12, Rsad2, Rsph9, Rtp4, S1pr1, Scart1, Scart2, Sec23a, Serpina3g, Serpinb9, Sesn3, Sh2d3c, Sh3glb1, Shisa5, Skp1,
Skp2, Slc12a7, Slc14a1, Slc16a10, Slc19a2, Slc22a3, Slc23a4, Slc25a13, Slc25a28, Slc2a1, Slc37a4, Slc38a6, Slc3a2, Slc40a1, Slc9a6, Slfn1, Smc4, Smim5, Smpdl3a, Snai3, Socs3, Sorl1, Spryd3, Srgn, Stab2,
Stap1, Stat4, Sting1, Stk10, Syngr2, Sypl1, Sytl1, Sytl3, Tada2b, Tagln2, Tap2, Tapbp, Tbc1d4, Tesc, Tgfbr1, Tgfbr3, Tgm2, Tgtp1, Tmem115, Tmem123, Tmem176a, Tmem176b, Tmem64, Tmem71, Tmem87a,
Tmprss4, Tmsb10, Tmx4, Tnfaip1, Tnfsf11, Tox2, Tpm4, Traf3ip2, Trf, Trgv1, Trgv3, Trgv4, Trim26, Trim30a, Trip10, Tspan13, Ttc27, Txndc5, Tyrobp, Uba7, Unc119, Usp10, Usp18, Usp38, Utp20,
Utrn, Vars1, Vat1, Vbp1, Vim, Vps37b, Wdsub1, Wfdc17, Wfs1, Xaf1, Yod1, Zfp704, Zfyve21, Zfyve26

Down-regulated or lower (186):
Hmgn3, Tubd1, Samd1, Csrp1, Zfp12, Arrdc2, Pnma8b, Pmm1, Lypd6b, Gm13012, Gadd45a, Tdrd5, Tle6, Ndufs5, 4733401A01Rik, H1f10, Lmo4, Padi2, Haspin, Snhg6, Ca2, Traf2, Tmem68, 2610306M01Rik, 2810408M09RIK,
Cnpy4, Zc4h2, A930030B08Rik, Gstk1, Mrs2, Slc15a2, Noazfp, Snhg12, A930003A15Rik, Dennd5a, Tzmp1, Cdpf1, Snrnp27, Podxl2, Hexa, Esrp2, Bloc1s3, P2rx1, Slc30a4, Ankle1, Stx1a, F13a1, Krt10, Bex1, Ubl5,
BB031773, Eif4a2, 4921525O09Rik, Prodh, Nprl3, Pradc1, H1f0, Immp1l, Prex1, Bend5, Smim11, A930004J17Rik, Adgrl1, Gm5643, Fbxw5, Smim3, Prmt1, Hddc3, Fhit, Mylip, Lamb3, Cdk5rap1, Rag1, Nyap1, Guk1,
Sqor, Phpt1, Rabggtb, Sertad4, Kctd18, D4Ertd76e, Vamp1, Dgkeos, Xlr3b, Gm15498, Spdl1, H2-T7, Rad52, Pla2g12a, Gtf2h4, Rprd1b, Trav6-3, Wdr27, Tmem80, Dynlt5, Gpc1, Sec22c, Gm19544, GM19970, Eif1b,
Tnfrsf13b, Cacnb3, Dbndd1, Camk1g, Tm7sf2, Igsf23, Leng1, Wscd1, Dgke, Ppp1r3b, Ddit4, Fbxo27, Iqcc, Haus2, B3gnt9, Rasl11b, Eid2, Irf6, 2700079J08Rik, Ube2c, Spo11, Dnal4, Zfp647, Trappc3, Zfyve19,
C230098O21Rik, Cnr2, Dact1, AW121686, A630023P12Rik, Ccdc32, 2010320M18Rik, Xist, Timm21, BC018473, Pla2g4b, Gdpd3, Myzap, Fn3k, Nron, Nuf2, Dapk1, Cracdl, Itgb1bp1, Cdk20, Lcmt2, Rdh10, Ankrd37, Zfp61, 5830444B04Rik,
Ocel1, Hemgn, Ero1b, Slc35b1, Ccl27al, Lypd1, Afg2b, Trav3-3, Taf1a, Zfp637, Icmt, Mylpf, E330018D03RIK, Smoc1, Tigd2, Rmnd5a, 4930526I15Rik, Stamos, H2-T3, 1600020E01Rik, Gtf2h1, Hacd1, Tyw5, 5830454E08Rik, Cby1,
Ankrd6, Zfp593, Drc1, Dhrs3, Wnt8b, Cdkn1c, Bcat2, Eps8l1, 4930486L24Rik, BC028471, Faap24

Study: GSE57511
